Organism: Homo sapiens
Source: Harmonizome dataset Tahoe Therapeutics Tahoe 100M Perturbation Atlas
Set type: drug perturbation
Association: gene-drug perturbation associations by differential expression of gene following drug perturbation
Measurement: gene expression by RNA-seq

Increased expression (100):
- COL6A3 (collagen type VI alpha 3 chain)
- MYH9 (myosin heavy chain 9)
- HSPA5 (heat shock protein family A (Hsp70) member 5)
- NDRG1 (N-myc downstream regulated 1)
- TGFBI (transforming growth factor beta induced)
- CALR (calreticulin)
- ANLN (anillin, actin binding protein)
- HNRNPA2B1 (heterogeneous nuclear ribonucleoprotein A2/B1)
- CD44 (CD44 molecule (IN blood group))
- TMSB10 (thymosin beta 10)
- SERPINE1 (serpin family E member 1)
- MACF1 (microtubule actin crosslinking factor 1)
- ARRDC3 (arrestin domain containing 3)
- ITGA3 (integrin subunit alpha 3)
- EFNA5 (ephrin A5)
- THBS1 (thrombospondin 1)
- ZBTB20 (zinc finger and BTB domain containing 20)
- BACE2 (beta-secretase 2)
- FAM13A (family with sequence similarity 13 member A)
- COL5A1 (collagen type V alpha 1 chain)
- PHC2 (polyhomeotic homolog 2)
- LIMS1 (LIM zinc finger domain containing 1)
- SMAD3 (SMAD family member 3)
- ANKRD36 (ankyrin repeat domain 36)
- SETBP1 (SET binding protein 1)
- PRELID2 (PRELI domain containing 2)
- AVL9 (AVL9 cell migration associated)
- ANXA2 (annexin A2)
- GAPDH (glyceraldehyde-3-phosphate dehydrogenase)
- LPP (LIM domain containing preferred translocation partner in lipoma)
- MAML2 (mastermind like transcriptional coactivator 2)
- RUNX1 (RUNX family transcription factor 1)
- NAMPT (nicotinamide phosphoribosyltransferase)
- RBMS1 (RNA binding motif single stranded interacting protein 1)
- DCBLD2 (discoidin, CUB and LCCL domain containing 2)
- PDE4D (phosphodiesterase 4D)
- RABGEF1 (RAB guanine nucleotide exchange factor 1)
- DPYD (dihydropyrimidine dehydrogenase)
- ENO1 (enolase 1)
- SMYD3 (SET and MYND domain containing 3)
- SLC41A2 (solute carrier family 41 member 2)
- CSNK1A1 (casein kinase 1 alpha 1)
- FBXL7 (F-box and leucine rich repeat protein 7)
- ERRFI1 (ERBB receptor feedback inhibitor 1)
- TSC22D1 (TSC22 domain family member 1)
- LAMC1 (laminin subunit gamma 1)
- BMERB1 (bMERB domain containing 1)
- NIBAN2 (niban apoptosis regulator 2)
- LDHA (lactate dehydrogenase A)
- MT1X (metallothionein 1X)
- VPS13B (vacuolar protein sorting 13 homolog B)
- P4HB (prolyl 4-hydroxylase subunit beta)
- PTPN12 (protein tyrosine phosphatase non-receptor type 12)
- FLNA (filamin A)
- PFKFB4 (6-phosphofructo-2-kinase/fructose-2,6-biphosphatase 4)
- FAM20C (FAM20C golgi associated secretory pathway kinase)
- PJA2 (praja ring finger ubiquitin ligase 2)
- GNAI3 (G protein subunit alpha i3)
- CD59 (CD59 molecule (CD59 blood group))
- NEK7 (NIMA related kinase 7)
- NUCKS1 (nuclear casein kinase and cyclin dependent kinase substrate 1)
- NACA (nascent polypeptide associated complex subunit alpha)
- MKI67 (marker of proliferation Ki-67)
- ASPH (aspartate beta-hydroxylase)
- DIAPH3 (diaphanous related formin 3)
- SERINC1 (serine incorporator 1)
- YWHAZ (tyrosine 3-monooxygenase/tryptophan 5-monooxygenase activation protein zeta)
- SPTBN1 (spectrin beta, non-erythrocytic 1)
- CENPF (centromere protein F)
- NAV1 (neuron navigator 1)
- CTSA (cathepsin A)
- CMIP (c-Maf inducing protein)
- RASA3 (RAS p21 protein activator 3)
- ACTN4 (actinin alpha 4)
- ITGA5 (integrin subunit alpha 5)
- ATP2B1 (ATPase plasma membrane Ca2+ transporting 1)
- RPL35A (ribosomal protein L35a)
- PRKN (parkin RBR E3 ubiquitin protein ligase)
- ASH1L (ASH1 like histone lysine methyltransferase)
- MKLN1 (muskelin 1)
- MYLK (myosin light chain kinase)
- ABI2 (abl interactor 2)
- SLC6A6 (solute carrier family 6 member 6)
- BCAS3 (BCAS3 microtubule associated cell migration factor)
- BNIP3L (BCL2 interacting protein 3 like)
- ANKRD11 (ankyrin repeat domain 11)
- RAPH1 (Ras association (RalGDS/AF-6) and pleckstrin homology domains 1)
- RPL5 (ribosomal protein L5)
- STK17A (serine/threonine kinase 17a)
- VIM (vimentin)
- HIF1A (hypoxia inducible factor 1 subunit alpha)
- ABL1 (ABL proto-oncogene 1, non-receptor tyrosine kinase)
- MMP2 (matrix metallopeptidase 2)
- ACTN1 (actinin alpha 1)
- PDIA6 (protein disulfide isomerase family A member 6)
- GOLGA4 (golgin A4)
- SRPK2 (SRSF protein kinase 2)
- EXT1 (exostosin glycosyltransferase 1)
- KIDINS220 (kinase D interacting substrate 220)
- SYNJ2 (synaptojanin 2)

Decreased expression (100):
IGFBP3, ZC3HAV1, CXCL8, FN1, IL6, PKM, MT2A, FTH1, AKAP12, PDIA3, LOX, RPS6, F3, CLIC4, ESYT2, CDH13, SLC38A2, ERO1A, PLOD2, SAMD4A, POTEF, ACTG1, SEPTIN2, HLA-C, SPARC,
IARS1, BRWD1, B2M, PRRC2C, ADAM9, FTL, SEC31A, KTN1, CALD1, IFIT2, TNS3, ROBO1, TIMP3, COL6A1, USP34, SPAG9, EIF4G2, JAK1, AKAP9, GARS1, ASCC3, EPAS1, PNRC1, DDIT4, TFPI,
PDLIM5, P4HA1, RBPJ, CADM1, RTN4, CYLD, RHOBTB3, PARD3, ADAM10, EGR1, UBC, PTK2, ERBIN, AHNAK, RPL28, PTGS2, TNFRSF10B, SOD2, STC1, TMEM263, PHLDA1, IL6ST, VCL, CRIM1, NFAT5,
KCMF1, NABP1, NBEAL1, ARPC2, P4HA2, CUL3, NFKBIZ, PARP14, PDXDC1, ZFP36L1, RSF1, UBR3, ACIN1, FNDC3A, IRF1, MYADM, SEC24A, VOPP1, TMEM158, RDX, WDR45B, ABCA1, CDK6, CD109, EIF5B

Gene set: Chlorhexidine (diacetate)_SW 1088
Chlorhexidine (diacetate) perturbation in SW 1088 cell line (Tahoe Therapeutics)
